Ketorolac-48 mg/kg in Water-Rat-Liver-5d
Rattus norvegicus, Enrichr library DrugMatrix

Set type: genes differentially expressed in rat or human cells and tissues after a compound
Resource: https://ntp.niehs.nih.gov/drugmatrix/

Up-regulated or higher (287):
A2m Abhd2 Acad8 Acox2 Acta2 Adh1c Afg3l2 Ak3 Akr1d1 Ammecr1l Ap2m1 Apcs Apoa1 Arap1 Arf4 Arf5 Asgr1 Asic3 Atp5mc2 Atp6ap2 Bsg Btg2 C13h1orf115 C1qb C1qbp
C1qc C1s C2 C3 C4bpa C4bpb C9 Canx Carhsp1 Ccdc47 Cd302 Cd63 Cd74 Cdh1 Cebpd Cfi Chst10 Clec4f Clu Cnp Coa5 Col18a1 Col4a1 Copa Copb2
Copz1 Cp Cpb2 Cpd Cpn1 Cpne8 Cpt1a Creld2 Cstb Ctla2a Ctsd Ctss Cxcl1 Cxxc5 Cyp1a2 Cyp51 Cyp7a1 Dapk1 Dcn Decr1 Degs1 Dnajc3 Dohh Dynll1 Ebp
Ece1 Eci3 Eef1b2 Lbp Eif4a1 Emc3 Enc1 F10 F5 Fabp7 Fam237a Fgb Fkbp11 Fmo5 Fndc3b Fth1 Furin G3bp2 Gabarap Galnt2 Gda Glmp Gmppa Gne Grn
Gsap Hadhb Havcr1 Herpud1 Hmga2 Hmgcs1 Hmgn1 Hmox1 Hnrnpa1 Hnrnpk Hp Hpn Hprt1 Hrc Hsd17b6 Hspa5 Ibsp Ifngr1 Igfbp2 Il1rap Isyna1 Itih3 Itih4 Itpa Jak3
Jam2 Kdelr1 Kdelr2 Pnp Klkb1 Lamp2 Lamtor2 Lcat Lcn2 Lgals3bp Lman1 LOC498277 Lsr Lurap1l Lyve1 Manf Marchf6 Masp1 Mat1a Mfge8 Minpp1 Mogs Mpnd Mrfap1 Mrps12
Msmo1 Mst1 Myadm Myh9 Nedd4 Nek6 Nherf1 Ninj1 Nisch Nlgn2 Nme2 Nob1 Npc2 Npm1 Nqo1 Nrbp2 Nudt4 Nupr1 Orm1 Osgin1 P4hb Pabir1 Pck1 Pcolce Pcsk6
Pdia3 Pdia4 Pecr Phb2 Pigr Pklr Pla1a Plac8 Plbd2 Plekhb1 Plg Plpp2 Plpp3 Plrg1 Plxnb1 Pnpla2 Ppp2r1b Prkar2a Prkd3 Proc Psmd2 Ptpn3 Rab11b Rab17 Rack1
Rad23b Rcl1 Retreg1 RGD1561181 Rnd2 Rnf10 Rpl10 Rpl10a Rpl12 Rpl23 Rpl39 Rps15 Rps19 Rps20 Rps3a Rps6 Rps8 Rpsa Rrbp1 RT1-Da RT1-DMb S100a9 Sc5d Scarb1 Scp2
Sdcbp Sdf2l1 Sdf4 Sec11a Sec11c Sec22b Selenof Serp1 Serpina10 Serpina11 Serpina3n Serpina7 Serping1 Sert1 Shb Slc16a1 Slc22a7 Slc25a10 Slc26a8 Slc27a2 Slc38a2 Slc38a3 Slc40a1 Slc6a13 Slpi
Smad5 Smpd1 Snx5 Sod2 Sorbs1 Sparc Sptbn1 Srm Srrm2 Ssr2 Stap2 Stat3 Stt3b Swi5 Tacr1 Tgm2 Tm4sf4 Tmed10 Tmed2 Tmed7 Tmed9 Tmem176a Tmem97 Tnfrsf9 Tram1
Trim28 Tyrobp Ube2b Ube2g2 Uso1 Vdac2 Vtn Wbp1l Wbp2 Wdr13 Xylb Zeb1

Down-regulated or lower (313):
Aadac Aadat Abat Abcb11 Abcb6 Abcc2 Acaa2 Acadl Acadm Acat1 Acly Acsl1 Acsl4 Acss2 Adhfe1 Adi1 Adra2b Adtrp Agxt2 Aifm1 Akr1c14 Akr7a3 Alb Aldh3a2 Aldh6a1
Amfr Anapc11 Ang Anpep Aox1 Apoa2 Apoa5 Apoc1 Arhgef19 As3mt Atp5f1a Atp5f1c Atp5mc1 Atp5mc3 Atp5mf Atp5po Avpr1a Azgp1 Baat Bckdhb Bkgd Btf3 C18h18orf32 C1qa C5h1orf210
Ca3 Ca5a Cavin3 Cbs Cdip1 Cdo1 Cela1 Cept1 Ces1c Churc1 Clpx Clta Cmbl Comt Cox7b Cpq Creg1 Crem Crym Csad Cth Cxcl12 Cxcl9 Cyb5a Cycs
Cyp2a2 Cyp2c11 Cyp2c22 Cyp2c6 Cyp2e1 Cyp2f4 Cyp3a18 Cyp3a23-3a1 Cyp4f6 Dcxr Ddc Depp1 Dhtkd1 Dio1 Dmgdh Dnajc15 Uox Dpp4 Dusp11 Echdc2 Ehhadh Enpep Enpp2 Enpp3 Ephx1
Etfb Ethe1 Fabp1 Fads1 Fads2 Fahd2a Fam162a Fasn Fbxo9 Fetub Fh Fmo1 Fmo3 Ftcd G0s2 G6pc1 Gadd45gip1 Gamt Gbe1 Gc Gch1 Gchfr Gckr Gjb1 Gls2
Gnmt Gnpnat1 Grhpr Grpel1 Gsta2 Gstm1 Gsta3 Gstt3 Hacl1 Hadh Hao2 Hikeshi Hsd17b10 Hsd17b2 HSD3B Hsd3b7 Hspa8 Hspb8 Hspe1 Inmt Insig2 Isca2 Ivd Kcna2 Khk Kynu
Lactb2 Lage3 Ldha Ldhal1 Ldhd Lhpp Lipc LOC120101643 LOC685548 Luc7l2 Lypla1 Macrod1 Maob Map2k5 Mbl1 Mcee Me1 Mgat4b Mgmt Mgst1 Mif Mpc1 Mrpl15 Mrpl16 Mrpl28
Mrps23 Mrps25 Mrps33 Mrps35 Mtarc1 Mtarc2 Mtch2 Naxd Naxe Ndfip1 Ndufa10l1 Ndufa5 Ndufb11 Ndufb7 Ndufb8 Ndufs2 Ndufs7 Ndufv2 Nedd8 Nfe2l2 Nipsnap1 Nme3 Nnt Nr1h3 Nr1h4
Nrep Otc Pah Papss2 Park7 Pcca Pccb Pdcd6ip Pebp1 Pemt Pfkfb1 Pgap6 Pgk1 Pgrmc1 Pmpca Pmvk Pc Pon1 Pon2 Popdc2 Ppa1 Ppdpf Ppp1r3c Ppp4r3a Prdx1
Prodh1 Prodh2 Prph Psma4 Psmb3 Psmb4 Psmb7 Psmc2 Psme1 Ptgr1 Pts Pttg1ip Pxmp2 Pyroxd2 Ran Rarres2 Rcbtb2 RGD1309362 RGD1564906 RGD1565157 Rida Rnase4 Rnls Rpl32 Rpl35a
Rpl6 Rps11 Rps17 Rrp7a Sar1b Sdc2 Sdhb Sdhd Sds Selenbp1 Selenop Sephs2 Serpina3c Shmt2 Slc10a1 Slc22a1 Slc22a18 Slc25a30 Slc2a2 Slc39a4 Slc7a9 Slco2b1 Snw1 Sod1 Spcs3
Spp2 Sqor Srd5a1 St3gal6 Stac3 Stmp1 Sult1a1 Sult1e1 Sult2a1 Tarbp2 Tbca Tent2 Timm13 Tmem135 Tmem150a Tmem205 Tmem256 Tpt1 Trap1 Tsc22d1 Tsku Tst Tubb4b Ubl3 Ugdh
Ugp2 Ugt2b15 Upb1 Uqcc2 Uqcrc2 Uqcrh Use1 Vdac3 Vkorc1 Wdr11 Wfdc2 Zfp36l1
